Organism: Homo sapiens
Source: Enrichr library LINCS L1000 Chem Pert
Set type: genes differentially expressed after treatment with a drug or compound
Resource: https://clue.io/

Up-regulated or higher (23):
PROM1, ACTL7B, AP1S1, ARHGEF3, ADH5, CCDC144A, ZXDC, NAXD, DSG2, BLCAP, SORBS3, EPB41L2, EIF2B3, SPAG4, CAPN10, ME2, NOTCH1, APIP, CA12, ARHGAP28, DSN1, PLS1, AMDHD2

Down-regulated or lower (11):
- SMNDC1 (survival motor neuron domain containing 1)
- PSMG1 (proteasome assembly chaperone 1)
- CASC3 (CASC3 exon junction complex subunit)
- RGS10 (regulator of G protein signaling 10)
- HSPA1A (heat shock protein family A (Hsp70) member 1A)
- DIPK2B (divergent protein kinase domain 2B)
- AKT1 (AKT serine/threonine kinase 1)
- CDKN2D (cyclin dependent kinase inhibitor 2D)
- SHB (SH2 domain containing adaptor protein B)
- ZNF148 (zinc finger protein 148)
- KIF18B (kinesin family member 18B)

Gene list: CPC020 VCAP 6H-budesonide-10.0
